Gene set: LJP008 HCC515 24H-GSK-461364-3.33
Species: Homo sapiens
Database: Enrichr library LINCS L1000 Chem Pert
Set type: genes differentially expressed after treatment with a drug or compound
Resource: https://clue.io/

Up-regulated or higher (85):
- ENO1 (enolase 1)
- RRAGD (Ras related GTP binding D)
- CTSB (cathepsin B)
- BNIP3L (BCL2 interacting protein 3 like)
- GPR137B (G protein-coupled receptor 137B)
- ITGAV (integrin subunit alpha V)
- SCD (stearoyl-CoA desaturase)
- ACLY (ATP citrate lyase)
- KDM3A (lysine demethylase 3A)
- RNASE1 (ribonuclease A family member 1, pancreatic)
- RDH11 (retinol dehydrogenase 11)
- GPNMB (glycoprotein nmb)
- CYP1B1 (cytochrome P450 family 1 subfamily B member 1)
- ANXA1 (annexin A1)
- HMGCS1 (3-hydroxy-3-methylglutaryl-CoA synthase 1)
- FAM50A (family with sequence similarity 50 member A)
- CDC25B (cell division cycle 25B)
- DUSP3 (dual specificity phosphatase 3)
- COL11A1 (collagen type XI alpha 1 chain)
- VEGFA (vascular endothelial growth factor A)
- RGS1 (regulator of G protein signaling 1)
- IGKC (immunoglobulin kappa constant)
- CSTB (cystatin B)
- MMP12 (matrix metallopeptidase 12)
- ATP6V1G1 (ATPase H+ transporting V1 subunit G1)
- MXRA7 (matrix remodeling associated 7)
- S100A10 (S100 calcium binding protein A10)
- TPP1 (tripeptidyl peptidase 1)
- CYP51A1 (cytochrome P450 family 51 subfamily A member 1)
- GABRE (gamma-aminobutyric acid type A receptor subunit epsilon)
- PDLIM5 (PDZ and LIM domain 5)
- SERPINB9 (serpin family B member 9)
- GARS1 (glycyl-tRNA synthetase 1)
- DUSP1 (dual specificity phosphatase 1)
- FADS1 (fatty acid desaturase 1)
- PSAP (prosaposin)
- SIRT3 (sirtuin 3)
- AVL9 (AVL9 cell migration associated)
- HLA-DQA1 (major histocompatibility complex, class II, DQ alpha 1)
- SRC (SRC proto-oncogene, non-receptor tyrosine kinase)
- PFKFB3 (6-phosphofructo-2-kinase/fructose-2,6-biphosphatase 3)
- PECAM1 (platelet and endothelial cell adhesion molecule 1)
- TSC22D3 (TSC22 domain family member 3)
- HOXC6 (homeobox C6)
- EZR (ezrin)
- DPY19L1 (dpy-19 like C-mannosyltransferase 1)
- SQSTM1 (sequestosome 1)
- ALOX5 (arachidonate 5-lipoxygenase)
- TGM4 (transglutaminase 4)
- GOLM1 (golgi membrane protein 1)
- CRABP2 (cellular retinoic acid binding protein 2)
- NEU1 (neuraminidase 1)
- TFPI (tissue factor pathway inhibitor)
- LSM5 (LSM5 homolog, U6 small nuclear RNA and mRNA degradation associated)
- NRIP3 (nuclear receptor interacting protein 3)
- RHOC (ras homolog family member C)
- DHCR24 (24-dehydrocholesterol reductase)
- VAT1 (vesicle amine transport 1)
- MSMO1 (methylsterol monooxygenase 1)
- PDGFC (platelet derived growth factor C)
- NPC2 (NPC intracellular cholesterol transporter 2)
- JMJD6 (jumonji domain containing 6, arginine demethylase and lysine hydroxylase)
- F13A1 (coagulation factor XIII A chain)
- ABHD2 (abhydrolase domain containing 2, acylglycerol lipase)
- MME (membrane metalloendopeptidase)
- VDAC1 (voltage dependent anion channel 1)
- AK4 (adenylate kinase 4)
- IGFBP2 (insulin like growth factor binding protein 2)
- ARL8B (ARF like GTPase 8B)
- NPC1 (NPC intracellular cholesterol transporter 1)
- PLEKHB2 (pleckstrin homology domain containing B2)
- BNIP3 (BCL2 interacting protein 3)
- ALDOC (aldolase, fructose-bisphosphate C)
- SC5D (sterol-C5-desaturase)
- RRAGC (Ras related GTP binding C)
- CTSD (cathepsin D)
- PON2 (paraoxonase 2)
- GNPDA1 (glucosamine-6-phosphate deaminase 1)
- IGFBP5 (insulin like growth factor binding protein 5)
- GNS (glucosamine (N-acetyl)-6-sulfatase)
- PDXK (pyridoxal kinase)
- PDZK1IP1 (PDZK1 interacting protein 1)
- FOXD1 (forkhead box D1)
- HMOX1 (heme oxygenase 1)
- TAX1BP1 (Tax1 binding protein 1)

Down-regulated or lower (53):
LRIG1, GPM6B, SPRY1, SLPI, MAP2K3, PTPRN2, MECOM, CCL2, PODXL, GCH1, HP, FABP5, MAP7, RGS2, TGFBR2, PYCARD, COL4A5, EPHA3, ACTG2, COL15A1, RGS5, HMGCS2, KLF4, MSH6, MFAP4,
EPCAM, ITM2A, PLAT, ABCA8, RGS16, SYT1, LOC100505650, RCAN2, P2RY14, SERPINF1, PDGFRA, ADH1B, CCL8, PCNA, LGALS3BP, HPGD, CSRP1, ME2, CDC42EP3, CD59, CSTA, MCM3, WFDC2, CKAP4, SORBS2,
ADAMTS1, IL6, GRWD1
